Set: IL10
Species: Homo sapiens
Database: Harmonizome dataset LINCS L1000 CMAP CRISPR Knockout Consensus Signatures
Description: interleukin 10. The protein encoded by this gene is a cytokine produced primarily by monocytes and to a lesser extent by lymphocytes. This cytokine has pleiotropic effects in immunoregulation and inflammation. It down-regulates the expression of Th1 cytokines, MHC class II Ags, and costimulatory molecules on macrophages. It also enhances B cell survival, proliferation, and antibody production. This cytokine can block NF-kappa B activity, and is involved in the regulation of the JAK-STAT signaling pathway. Knockout studies in mice suggested the function of this cytokine as an essential immunoregulator in the intestinal tract. Mutations in this gene are associated with an increased susceptibility to HIV-1 infection and rheumatoid arthritis.[provided by RefSeq, May 2011] (NCBI Entrez Gene Database, 3586)
Link: https://ncbi.nlm.nih.gov/gene/3586
Set type: gene perturbation
Association: gene-gene associations by differential expression of gene A following perturbation of gene B
Measurement: gene expression by L1000 assay

Increased expression (250):
S100A8, TACSTD2, LCN2, CEMIP, FABP7, PAK1, NEBL, CSTA, ALCAM, ANXA1, COG7, LTF, MSMB, RARRES1, FAR2, S100A9, FABP5, CLNS1A, BBOX1, MAL, SMAGP, PI3, ESD, RGS10, POLR2I,
ADD3, LXN, CEBPD, CLDN3, S100P, TNFAIP3, ZFP36L2, S100A7, PRKCQ, GLOD4, ACAT2, NUDT21, FAM171A1, SLPI, RGCC, IDI1, SCNN1A, FAIM, TP53I3, HTRA1, CD9, YWHAZ, SCG5, DHRS9, RCN2,
CRABP2, S100A10, RRS1, DNTT, EXOC5, GNAS, SPRR3, LAMP3, DIPK1A, ANXA3, SLC5A6, GNAQ, CD200, TSPAN1, CLDN8, TARP, MPO, B3GNT2, ZIC1, HERPUD1, EMP2, KLK10, NDFIP1, ESRP1, FGFBP1,
ASCL1, PCSK1N, ARID4A, CAPG, TUBA1A, MSLN, CXADR, IL10RB, PTBP3, EAPP, ANG, PLPBP, TCEA1, MRPL19, FAM107A, ARL3, RPRD1A, STEAP1, DOK5, KRT5, BAX, TCEAL1, FOXG1, LTBP1, IFITM3,
NME4, DAZAP2, SGPP1, MREG, AZIN1, ATP5F1C, OGFOD1, SPINK5, FCGBP, HSD11B2, MALL, BMP7, CNTN1, NMRK1, CEP15, PMP2, SLC2A5, RUBCNL, CFI, CHP1, UCHL1, SERPINB5, CRELD2, AAMDC, GNA13,
RPL26L1, CIAO3, NPM1, ACYP2, OAT, SUGCT, FERMT1, NEDD9, PDE4B, RPS4Y1, DHRS3, DYRK4, ANXA2P2, CCL14, SNCA, CLCA4, CDH1, INHBA, PIGP, WIPI1, C1QBP, LEFTY1, ZDHHC6, S100A14, ATRAID,
PTP4A1, LPXN, ATP6V1H, MAP1LC3B, CPVL, CDC42, CFAP20, SKP1, ABLIM1, TMEM50B, CEACAM8, ST14, AP1S1, EMX2, YIPF5, CCNG1, PNMA2, TBC1D8B, TARBP1, TPM4, ERLIN2, ARMCX1, GCA, SPINK4, TXNDC9,
AOC1, GLIPR1, TMEM38B, NDUFA7, PCP4, HSBP1, TCF21, MAP7, DNAJC10, CD44, PUF60, FOS, CGRRF1, CBFB, AK5, DCUN1D4, ADI1, GPRC5A, GALNT6, PTHLH, RGS4, GABRP, MAP2K6, DIRAS3, AMACR,
ARMCX2, CHI3L1, GATC, PCSK1, ALG8, SLC17A5, CLIC3, PITX3, LTA4H, THBS2, ME2, DARS1, F2RL1, ISG20, CEACAM7, CD177, KHDRBS3, MPV17, MUC2, DLD, VSNL1, IFITM2, AQP3, RPS6KA2, IPO13,
CETN2, ZFAND1, TMEM230, IPO7, CLDN7, ANXA11, ITGA2, GPA33, RAI14, DMAC2L, WASHC3, FST, BCAT1, NOX1, C1orf54, GALNT1, B9D1, SCEL, ACP1, ACP5, HIKESHI, PLGRKT, MSMO1, WFDC2, TFF1

Decreased expression (249):
SSBP2 DNAJA3 COL15A1 TXLNA BST2 IGF2BP3 SFRP1 AMIGO2 KANK2 SIDT2 GNA11 SCGB2A2 PTK2 PMP22 CCL19 MAGEA3 CXCL10 SLC24A3 XIC CLU AIM2 SKIC2 FGFR1 NID1 LYST
ARHGEF40 IDO1 SCGB1D2 VWF TNS3 CTSA GNG11 TGFBI ACADVL CXCL9 FAM13A CCL8 PLXNB2 VAMP1 IGHMBP2 LUC7L3 GBP2 STK25 ACSL1 RPS6KA5 GOLGA8A PNISR LY6E GABRE SETD5
CD163 MTCL1 PDE10A P4HB CDK5RAP3 COL14A1 MX1 PCGF3 COL4A2 CXCL13 NOTCH2NLA ACKR1 AKAP8L SLC29A1 ISG15 IFI44L FBLN1 DMXL2 PGAM1 LAMA5 DCLK1 ADCY9 NEAT1 DAAM2 CRISPLD2
FBLN2 CDC34 COL18A1 PIP SNRNP70 CILP CCNL2 MAF AXL HIC2 SUV39H1 ZEB1 G0S2 HSD17B2 FRY GREM1 TENT4A AP3D1 SLC6A8 RGS5 AGRN PIGG DNMT1 TIMM13 TSPAN13
LTBP2 BTBD3 PRRC2C ITPR3 IL6 SSX1 NBPF10 LEF1 DROSHA CROCCP2 DGKD MX2 COL6A2 ATG4B RHOBTB3 RBM6 PLAAT3 RNF6 FAM50A TYMP RTN2 TRIO HMG20B H2BC12 EDRF1
UBR4 NKTR KRT18 HSPB8 CCND1 CHN1 STAB1 MAEA OTUD3 DUSP7 IRF7 IFI6 PNN LAMB2 INTS3 PLXND1 TXNIP EPB41L3 TBCD XAF1 RXRA RUNX3 ITM2A DEGS1 ARHGAP29
SPON2 PILRB BCAP31 MXRA5 FIS1 GYG2 SEMA6A BSG TGFB1I1 EML3 PDGFD CXCR4 SLC30A1 ELF4 HAUS3 SEC16A LIMCH1 MAGEA12 PRDX2 C2CD5 TFF3 SYNM CFD MMP2 XPO6
ENPP2 CST4 FTH1 KAT2B INPPL1 SRGAP3 SERPING1 IGF2R CCNG2 GAREM1 HERC5 REEP1 PFKFB3 ENTPD4 RABEP2 HECTD4 COL5A2 RAB9A RBPMS GGA1 ABL1 IGF1 KLC1 CST2 L1CAM
CSAD FAM193A BAD TBL1X GNG12 UPF3B EIF3B SHC1 KRT17 KAZN PBX1 MGLL COQ8A LRPAP1 ADARB1 SMARCA4 INPP5A C1R HHEX STK26 SLC7A8 NPC1 CBX6 ASNS EHBP1L1
ACKR3 SPRY1 SNX11 MICALL2 ALG13 NPY1R PFKM TPSAB1 LPIN2 NUMA1 LONP1 FCGR2A PTP4A3 FSTL1 SMCHD1 HNRNPDL CMTR1 SAFB2 SETD1B ZC3H11A KCTD5 CCL2 PHKA2 SIK3
